# Trametinib (DMSO_AN3 CA

Organism: Homo sapiens
Source: Harmonizome dataset Tahoe Therapeutics Tahoe 100M Perturbation Atlas
Set type: drug perturbation
Association: gene-drug perturbation associations by differential expression of gene following drug perturbation
Measurement: gene expression by RNA-seq

Trametinib (DMSO perturbation in AN3 CA cell line (Tahoe Therapeutics)

Increased expression (100):
NFIB, MED13L, ZNF292, PDGFC, HNRNPA2B1, FGFR2, NAMPT, ARID1B, OGA, EEF1A1, QKI, USP9X, SAMD4A, EEF2, PABPC1, UTRN, KMT2C, HNRNPA1, CANX, MEST, ZEB1, PRELID2, CALR, GBE1, KMT2E,
PCBP2, SMAP1, COL1A2, HSP90AB1, TOP2B, HIF1A, ZFAND3, HMGB2, BTBD3, ZNF608, CAMTA1, VEGFA, YBX1, SSBP2, AHNAK, DIPK2A, CENPF, DDIT4, ZFP36L1, MB21D2, MEF2A, ACSL3, MEOX2, SPTAN1, RAD23B,
EGLN1, SYNCRIP, PJA2, SMG7, CDK19, CNNM2, ARHGAP21, TNKS2, P4HA1, AKAP9, RAD21, SBF2, UBR5, OPTN, CASC3, ELF2, HOXA3, COL5A2, KMT2A, BNIP3, SOX6, TMSB4X, DBN1, TAB2, TOP2A,
RAD51B, CNN3, TBC1D12, TUBB, ITM2B, NCOR1, CTNNA1, HNRNPH3, HUWE1, KIF11, ENO1, ARRDC3, ANLN, FAM168A, ENAH, RHEB, PDS5B, NCKAP1, MLLT10, TNKS, SPAG9, DHRS3, SFPQ, UBQLN1, PELI1

Decreased expression (100):
HMGA2, VIM, CADM2, SEPTIN11, RPS6, HSP90AA1, TSHZ2, ACTG1, TMSB10, TEAD1, RPS25, RPL35A, IER3, HMGA1, EGR1, PRKG1, RPLP1, HNRNPC, DLG1, RPS8, RPL31, RPL37A, RPS24, EGFR, TPT1,
RPL23, RAB7A, NDRG1, MT2A, RPL34, RPL37, EIF5B, SERPINE1, RANBP17, HSPD1, ZMYND8, PITPNC1, PKM, PDE10A, NBEA, FTL, NFAT5, MSRB3, MGP, RPS23, FBXO11, KAZN, RABGEF1, CSNK1A1, SPRY4,
RPS13, RPLP2, ATP11A, CUX1, ARIH1, DUSP6, CD55, RPL9, THSD4, LRRFIP1, RPL7A, NHSL1, UQCRB, BPTF, AKAP12, RPS17, SPRY1, NF1, RCOR1, INTS6, DCBLD2, VDAC1, SLC38A2, TRIM9, CREM,
RAPGEF6, FN1, CLMP, ANO6, E2F3, HSP90B1, LOC102724023, RPS29, RPS14, RPS20, TIMP1, RACK1, SMURF2, IPO7, SPRED2, TPK1, RPS21, TSC22D1, RPS16, GTF2IRD1, RPS12, LARS1, PHLDA1, MCL1, TBCA
